# CPC006 NCIH1694 6H-azd8055-10.0

Organism: Homo sapiens
Source: Enrichr library LINCS L1000 Chem Pert
Set type: genes differentially expressed after treatment with a drug or compound
Resource: https://clue.io/

Up-regulated or higher (40):
- AAK1 (AP2 associated kinase 1)
- ANO10 (anoctamin 10)
- ATAD2 (ATPase family AAA domain containing 2)
- CAPN10 (calpain 10)
- CCNF (cyclin F)
- CLCNKB (chloride voltage-gated channel Kb)
- COLEC12 (collectin subfamily member 12)
- COLQ (collagen like tail subunit of asymmetric acetylcholinesterase)
- CRLF1 (cytokine receptor like factor 1)
- DNTTIP2 (deoxynucleotidyltransferase terminal interacting protein 2)
- DUSP14 (dual specificity phosphatase 14)
- EIF4B (eukaryotic translation initiation factor 4B)
- ENTREP3 (endosomal transmembrane epsin interactor 3)
- FBXO11 (F-box protein 11)
- GAR1 (GAR1 ribonucleoprotein)
- GRIK1 (glutamate ionotropic receptor kainate type subunit 1)
- HUNK (hormonally up-regulated Neu-associated kinase)
- IGHM (immunoglobulin heavy constant mu)
- ITIH4 (inter-alpha-trypsin inhibitor heavy chain 4)
- KBTBD11 (kelch repeat and BTB domain containing 11)
- LIMK1 (LIM domain kinase 1)
- LOX (lysyl oxidase)
- MARS1 (methionyl-tRNA synthetase 1)
- NOX4 (NADPH oxidase 4)
- NR0B1 (nuclear receptor subfamily 0 group B member 1)
- NR0B2 (nuclear receptor subfamily 0 group B member 2)
- NR1H2 (nuclear receptor subfamily 1 group H member 2)
- NR3C1 (nuclear receptor subfamily 3 group C member 1)
- PHKA1 (phosphorylase kinase regulatory subunit alpha 1)
- PPM1H (protein phosphatase, Mg2+/Mn2+ dependent 1H)
- PRMT2 (protein arginine methyltransferase 2)
- PTPN21 (protein tyrosine phosphatase non-receptor type 21)
- RAB3GAP2 (RAB3 GTPase activating non-catalytic protein subunit 2)
- SLC25A4 (solute carrier family 25 member 4)
- TCF3 (transcription factor 3)
- TLCD3A (TLC domain containing 3A)
- USP15 (ubiquitin specific peptidase 15)
- VCAM1 (vascular cell adhesion molecule 1)
- XPNPEP1 (X-prolyl aminopeptidase 1)
- YIPF1 (Yip1 domain family member 1)

Down-regulated or lower (82):
- ABCA8 (ATP binding cassette subfamily A member 8)
- ACHE (acetylcholinesterase (Yt blood group))
- ACTC1 (actin alpha cardiac muscle 1)
- ACTG1 (actin gamma 1)
- AGRN (agrin)
- AHNAK (AHNAK nucleoprotein)
- AKR1C1 (aldo-keto reductase family 1 member C1)
- AKTIP (AKT interacting protein)
- ALDOB (aldolase, fructose-bisphosphate B)
- ANGPT1 (angiopoietin 1)
- AOX1 (aldehyde oxidase 1)
- AP1M2 (adaptor related protein complex 1 subunit mu 2)
- AP1S1 (adaptor related protein complex 1 subunit sigma 1)
- AP1S2 (adaptor related protein complex 1 subunit sigma 2)
- APOE (apolipoprotein E)
- APOOL (apolipoprotein O like)
- ARHGAP25 (Rho GTPase activating protein 25)
- ASIC2 (acid sensing ion channel subunit 2)
- ASS1 (argininosuccinate synthase 1)
- ATP5MJ (ATP synthase membrane subunit j)
- ATXN7L1 (ataxin 7 like 1)
- B3GALT1 (beta-1,3-galactosyltransferase 1)
- BLOC1S1 (biogenesis of lysosomal organelles complex 1 subunit 1)
- BMAL1 (basic helix-loop-helix ARNT like 1)
- BNC2 (basonuclin zinc finger protein 2)
- BSPRY (B-box and SPRY domain containing)
- BTC (betacellulin)
- C14orf93 (chromosome 14 open reading frame 93)
- CALCOCO1 (calcium binding and coiled-coil domain 1)
- CAPN10 (calpain 10)
- CCHCR1 (coiled-coil alpha-helical rod protein 1)
- CCL18 (C-C motif chemokine ligand 18)
- CD55 (CD55 molecule (Cromer blood group))
- CD84 (CD84 molecule)
- CDK1 (cyclin dependent kinase 1)
- CDKN1C (cyclin dependent kinase inhibitor 1C)
- CEP135 (centrosomal protein 135)
- CEP85 (centrosomal protein 85)
- CFLAR (CASP8 and FADD like apoptosis regulator)
- CHI3L1 (chitinase 3 like 1)
- CIAO1 (cytosolic iron-sulfur assembly component 1)
- CMPK1 (cytidine/uridine monophosphate kinase 1)
- CNDP2 (carnosine dipeptidase 2)
- COG2 (component of oligomeric golgi complex 2)
- CPNE3 (copine 3)
- CRB1 (crumbs cell polarity complex component 1)
- CREB3L1 (cAMP responsive element binding protein 3 like 1)
- DAG1 (dystroglycan 1)
- DLK2 (delta like non-canonical Notch ligand 2)
- DYNLL1 (dynein light chain LC8-type 1)
- EED (embryonic ectoderm development)
- EIF2B2 (eukaryotic translation initiation factor 2B subunit beta)
- ELAVL4 (ELAV like RNA binding protein 4)
- ESS2 (ess-2 spliceosome associated protein)
- ETS2 (ETS proto-oncogene 2, transcription factor)
- FOXG1 (forkhead box G1)
- GATA3 (GATA binding protein 3)
- GINS2 (GINS complex subunit 2)
- GOSR1 (golgi SNAP receptor complex member 1)
- GOSR2 (golgi SNAP receptor complex member 2)
- GRID2 (glutamate ionotropic receptor delta type subunit 2)
- GRN (granulin precursor)
- HESX1 (HESX homeobox 1)
- HNRNPH2 (heterogeneous nuclear ribonucleoprotein H2)
- IDH2 (isocitrate dehydrogenase (NADP(+)) 2)
- ITGA2 (integrin subunit alpha 2)
- KLHL21 (kelch like family member 21)
- KRT31 (keratin 31)
- L1CAM (L1 cell adhesion molecule)
- LARP1 (La ribonucleoprotein 1, translational regulator)
- LHCGR (luteinizing hormone/choriogonadotropin receptor)
- LPGAT1 (lysophosphatidylglycerol acyltransferase 1)
- NFIB (nuclear factor I B)
- NOP14-AS1 (NOP14 antisense RNA 1)
- NPC1 (NPC intracellular cholesterol transporter 1)
- NTRK2 (neurotrophic receptor tyrosine kinase 2)
- PAK6 (p21 (RAC1) activated kinase 6)
- PLXNA1 (plexin A1)
- PPID (peptidylprolyl isomerase D)
- PTK2 (protein tyrosine kinase 2)
- RPL18 (ribosomal protein L18)
- TMEM258 (transmembrane protein 258)
